Organism: Homo sapiens
Source: Enrichr library L1000 Kinase and GPCR Perturbations
Set type: genes differentially expressed after knockdown, knockout, mutation or overexpression of the named gene
Resource: https://clue.io/

Up-regulated or higher (300):
KCNIP1, FIG4, IRGC, PXN, TBXA2R, DUSP12, CR1, NXF2, ZNF10, ZNF227, KRT84, ANGEL1, AMELX, IRGQ, SLC6A11, KLHDC8A, GPR45, PCDHGA3, PDX1, RBFA, FCAR, MID1IP1, MON1B, GDF9, ACTL7B,
KCNV2, MUC3A, SMG7-AS1, ADGRB3, MAU2, PCDHGB6, RPAP1, SLC68A1, SLC27A2, STEEP1, OR7A17, LRFN4, ROBO4, PMS1, ZNF614, WIZ, PCDHB17P, SFRP4, DNAJC7, CC2D1A, ASIC1, JHY, DUSP21, MUTYH, ENOX2,
DIS3, HNRNPA1, IFNW1, SMIM8, CXCR5, NAIP, RPL14, POU2F2, PPARD, GRIA3, SLC49A3, SUV39H2, MYOG, KCNAB2, CXXC1, BTN2A3P, TLR4, TMEM248, CASS4, ADAM30, TRIM26, SEMA6D, HCG9, KLK15, GJA4,
LCMT2, FLJ20712, COL9A2, IKBKE, ZNF562, MAFB, GRIA1, F2RL3, RPS28, TSSK2, C2CD3, MYO7B, NXF1, P2RY6, NCF1C, ELAC1, NAA40, GADD45G, GSDMB, TNK2, KMT2D, KIT, PCDHA2, CFTR, GOSR2,
TCFL5, LAPTM5, DMWD, NACA, DNAJC28, CDK13, WDR41, LCOR, SLC2A4, GRIK5, ST8SIA5, TREM1, SNCA, BEGAIN, DLGAP2, ICE2, ERF, YJU2B, MRAS, MATN1, HUS1, RLBP1, SH3GLB1, KCNK10, PRPF31,
CAPN5, TMC7, RFXAP, REPS1, CYP1B1, CHRNA2, KPNA1, FFAR3, TBR1, LUZP1, IL17B, SIRT7, MFGE8, HCN4, SLCO1A2, GOLIM4, TMPRSS15, GRM8, TMEM209, HPS6, PTPRJ, TAS2R14, TRIM15, TP63, SHANK1,
HOXA7, IL17A, PCNX2, ZNF222, ZNF221, ITFG2, ZNF304, PEX12, KNOP1, ZNF586, WDFY3, CLDN11, SOCS7, HCG4B, P2RX2, KLHL9, SLC24A1, DRD4, ABCC5, RBL2, NLE1, LUZP2, KLF17P1, SLC18A3, CST5,
GFM1, TERT, KLHL35, RASGRF1, SDC2, FSCN2, MRPS11, AVPR1A, LINC03124, UCHL5, POM121, AHI1, MYCN, CDH15, MOGAT2, ESRRG, DNM2, ZNF419, ZNF3, TULP1, RPUSD2, SYT12, ADAM18, ZMIZ2, ZNF696,
ETV3, DDB1, CES3, PIWIL2, SOCS3, CEBPE, FICD, MED14, LANCL2, RNF32, MADCAM1, GPATCH1, ZKSCAN5, MSTN, DHX34, ZC3H14, PDGFB, CRHR2, RFC1, TAB1, WARS2, MOS, PLA2R1, TBCCD1, TPT1,
HEXA-AS1, TREH, COL19A1, OGFOD2, CNGA3, FAM131B, FARP2, HLCS, LIPE, GUCY2C, WIF1, MTNR1B, ENTPD7, SOX5, RGS6, GP6, RADX, HCN2, GIP, KANSL3, GAPDH, DAPK2, TLX2, PRDM10, BRD7,
GPR4, CDC34, SLC39A9, FSTL4, BMPR2, PKDREJ, VSIG10, MVB12B, FGF20, AGAP2, QTGAL, THTPA, DGKQ, POU6F1, CXCR6, ECE1, CTCF, TTLL4, INE1, CAPN10, KLHL20, DPP6, OSBPL7, FOXA2, VEZT,
HRC, ISG20L2, KRT19P2, MKRN3, TBKBP1, NEU3, ZNF484, CSTF3, RBM17, ANKRD40CL, RECQL5, ESRRA, S100A12, ZFHX2, KCTD15, MSI1, KAT8, DOC2B, ANGEL2, ZNF821, RBPJL, SUMO3, SOCS1, S100A5, NPHP4

Down-regulated or lower (300):
TEAD3, BLTP2, RHEB, RAD54L2, PUF60, LGALS13, CIAO3, EIF3G, POLR2L, UBAP2L, ATP1A1, RHOT2, SPON2, PFAS, SLC14A2, RNF38, CNGB3, DOK5, NKX6-1, PPP4R1, UGP2, IL11RA, ATP6V0A2, WNT7A, PTPA,
NXN, CD63, NRL, LMAN2L, CTRL, TMCO1, MYO9A, TPI1, TRPV5, BICDL1, ADGRA2, NPRL3, HABP4, HPS1, CACNG5, LINC00474, RPL9, GIMAP4, ALLC, PHB2, PLEKHO1, MPL, RAN, EFCC1, TOP3A,
H2BC14, PRSS22, FDPS, NCOR1, TAF13, HEBP2, ZDHHC4, ITGA9, SHMT1, CLTB, NABP2, PFN1, VOPP1, CD160, HOXB2, EXO5, PRRG2, EMC1, NUP85, NOP14-AS1, SYNGR1, SLC9A7, CFHR5, AFF3, INSL6,
ERBB3, UBA3, SENP5, APOOL, ADAMTSL4, ZMAT5, CENPO, NIN, SAR1A, SNTB2, NACA2, OR1F1, STMN3, POLL, ACADVL, COL1A1, AP4S1, PYHIN1, APEH, MINAR1, MGST3, P3H2, MCM2, OR1G1, DNASE2,
SLURP1, NPY2R, RPL39L, NRBF2, PRODH2, TACC1, PBRM1, MEST, SLAMF8, ASRGL1, TMEM151B, GTF3C1, SDHA, ESYT1, FZD5, CT55, NECAB3, KCTD2, SLC2A6, TIGD6, HIF1AN, IKZF2, PSMB6, RASL12, COQ3,
PPIB, HNF1B, LLGL2, PTGDS, DARS2, GYPB, PAM16, ZNF91, AGFG2, KRT37, AURKA, LMAN1L, MUL1, LOC79999, TMEM176B, ZBTB7C, RPS3A, SLC45A2, GLT8D1, CCN2, RPL7, IPPK, SETD2, RRH, APOO,
ZNF550, LOC730227, KRT18, RIF1, SDC4, AMIGO2, H3C3, FAM66D, DRG2, UFSP2, PYGL, DVL2, C3orf36, FAM110D, KIF14, SCN2B, ESD, PAX9, SDF2, FAIM2, FTCD, ARRB1, ZNF83, ABCB11, CLUHP3,
IMPG2, KRTAP5-9, MMP27, TUBB6, GGTLC2, SMARCB1, C16orf95, POLDIP2, FKBP4, CCN1, SLC17A1, MRPL4, ITSN1, PAGE4, PLCH1, SORT1, DDX47, NPPC, FLJ11710, MVK, MIOS, TTC38, H2AP, FBXO22, ZNF197,
ADAM20, WASF2, CAPZB, CEMIP2, DUSP11, OR7C1, YIPF1, POMT1, F10, USP32, FOXM1, VPS33A, RAD51C, ZNF771, ZNF174, TRAF2, ITGA3, SERPINH1, FXYD6, SAA3P, PTGDR, USP14, SMPD1, CRYBG1, HAS2,
RPL11, HS1BP3, SERPINF2, TAGLN, DCAF11, MT2A, HDAC3, SCN5A, CMPK1, DNAJB12, RNF123, SH3PXD2A, TIMELESS, UTP11, FGF3, SMO, XPNPEP3, FAM153A, QRICH1, FSHR, UCP3, CMAS, TELO2, HOXB9, IFT54,
DNAH2, PCCA, PBOV1, SDC1, SEZ6L2, ST3GAL4, GPR107, MSN, TEDAR, PSMA1, COX10, DLX6, IRF2BP1, TRAV8-3, ING1, CDK19, DNM1, FOXN1, SLC15A1, CHAC1, FSD1, ADAMTS13, VDAC3, SLC30A5, ZNF639,
RPS12, HIF1A, GOLGA2, RPL37, KCNMB1, RPSA, MYO1C, BTD, BCAS4, POLR3C, KIR2DS5, IFNAR2, FGF6, RPS13, MRPL48, CHRNE, VIM, THOC5, SPECC1L, ZWINT, MAGEC3, PRKCA, GSTT1, ARL3, PPP3CC

Set: INSR knockdown 96h HA1E
